Organism: Homo sapiens
Source: Harmonizome dataset LINCS L1000 CMAP CRISPR Knockout Consensus Signatures
Set type: gene perturbation
Association: gene-gene associations by differential expression of gene A following perturbation of gene B
Measurement: gene expression by L1000 assay

Increased expression (250):
RPS4Y1 RNF167 ARID4A CNPY3 ENO2 SYNGR3 CST3 SERPINF1 PTGS2 HOMER2 NREP IGFBP5 NIBAN1 ASGR2 OXA1L ATXN1 KDM5D TMEM45A S100A9 AKR1C2 BEX1 AFP ST6GAL1 SNHG32 DEGS1
WFDC2 FADS1 NVL OPHN1 TGFBI GPC3 AP1S2 FGG SCNN1A PRKCB EPHX1 APOA2 RNF144A RERE MAGT1 BPHL CHKB SCD5 TNFSF10 EMP2 F2R IDH2 RAPSN SPTSSA TMX4
F3 MOXD1 MEIS1 CCNB1IP1 CTDSPL MSLN S100A7 LAPTM4B PRMT1 COLEC12 SVIL FUS DEFB1 HP NR2F2 NRGN CARHSP1 ITIH2 APOC2 CES1 ATP1A1 COG7 PGC FGL2 LYPD1
ITGA4 ALDH3A2 AHSG COL4A5 LCP2 KLHL23 FGR LTBP1 HLA-DQA1 ELOVL2 HAL SNX10 PPP3CB ALDH1A3 CEACAM6 NR1D2 UBE2E3 ASH2L OAS1 SORBS1 USP7 CDH6 SLC2A3 MRPS18B FCN1
FAM171A1 FOXC1 KANK2 RNF130 PER3 REEP1 BCHE LMO3 SLPI VCAN ADORA2B SYBU TWIST1 JPT2 TLR2 PECR NPY DEK COCH RNASE6 DHRS3 RDX RNF5 AOPEP CD302
ACAT2 H2AZ2 CLEC7A KIF1A POLR3K NUCKS1 CXCR4 ELOVL5 SERPINB6 TREM1 PBX1 LORICRIN SOAT1 KLHDC3 SPARC LY86 PHACTR1 MEIS2 LST1 ATP2B4 SCGB1A1 STXBP2 PBX3 LRRFIP1 PSRC1
GSTA4 BCL2 NEFH ARRB2 IL6ST DHCR24 CDC42EP3 MEA1 NFIC TNS1 SYK FXYD6 DAZAP2 PDE3B NEK3 RPA3 MCOLN1 SEMA3A APIP ALDH1A2 NETO2 SNRPB PIMREG TMEM63A MFAP4
TYRP1 CD4 LSM2 SEMA4C EPHB2 AKR1C1 NR3C1 ATIC PLBD1 PTGER3 ATAD2 PHLDA1 CAMK2N1 PPP1R1A SV2A PRKAR2B GPR183 TUBB2A SLC25A11 FYB1 SLC25A12 CD1D PRPF8 CD300A ENO1
POLR2D BIN2 ADAMTSL3 SERPINA7 CS PTK7 ENC1 HCRTR1 NCKAP1L RNASE3 ITM2A LAMP2 GCHFR NELL2 MS4A6A CASP2 NCAPD2 SAMHD1 PPIG ZNF217 GUCY1B1 GPR65 MGP CTSH TPX2
TJP2 TUBB2B BMI1 BARD1 MX1 BMPR1A GANAB ABHD17A PJA2 ADCY1 BPIFA1 ADGRA3 SLIT2 PLLP SEC23A FCGR2B ACP3 SIX1 ZNF318 LRRC17 UBB NR1H2 MAPK14 CLIC1 RORA

Decreased expression (249):
MAP7, CD40, SERPINB5, ADIRF, CRYAB, KRT7, SLC1A1, KRT14, LGALS4, RGS13, DUSP5, CCN2, CPA3, TFF1, NRCAM, HMGCS2, AMDHD2, PLAAT3, ZDHHC6, POU2AF1, MET, CXCL13, TM4SF1, NNMT, LTF,
CXCL9, SLC2A5, DMTF1, ADAMDEC1, TPD52, XIC, SPINK1, KRT19, SRC, CHI3L1, DOCK9, SGK1, BTG1, MAGEA3, ARNT2, MMP12, CA2, GOLGA8A, HTRA1, NTRK2, HPGD, LUM, JCHAIN, SRGN, PAX5,
CHAC1, CNOT4, SIK1, CYP27B1, KRT15, IL1B, TIMM22, C1QB, ALDH1A1, RFTN1, SWAP70, TM4SF4, SPINK4, SLC38A1, KRT20, GADD45A, WASHC4, SCRG1, NEAT1, MFAP5, EZR, SULT1C2, DKK1, SLC7A11, TMEM176B,
RUNX3, PODXL, LXN, S100A10, AKR1B1, ITGA6, IGFBP4, SPINT2, VAMP1, CD79B, SLC39A8, DSG3, MUC2, GSTP1, HSPA1A, GNG11, CTSD, CXCL10, CHGB, GBP2, KRT81, GOLM1, UGT2B28, OSBPL10, MTCL1,
LSM5, TCTA, DRAM1, GABRP, MGAM, PDZK1, CTSZ, ANXA1, PPP1R16B, CXCL11, PAWR, SCGB1D2, DAB2, SCGB2A2, TAP1, GPNMB, HSD17B2, HMOX1, KCNJ16, CDH17, C1QA, H2AC6, FTH1, AZGP1, PERP,
RAB29, FABP4, WDR7, FABP5, MALL, MCAM, CDKN1A, BLNK, GGT1, SRI, PMP22, DDAH1, VCAM1, PTGER4, PDGFD, CA12, FCGBP, AMIGO2, CREM, CCNA2, DUSP2, SERPINB1, GAREM1, TNFAIP6, TNFRSF17,
GALNT3, CRIP1, TPD52L1, AKR1C3, HEPH, TMEM243, UXT, CTBP2, TM4SF20, IL15, TARP, KLK10, COL11A1, CSRP1, KRT13, IL33R, ADRA2A, CLU, MBOAT2, IGFBP2, NT5E, QPCT, GSDMB, EFR3A, SORL1,
RHOF, ALDOB, PLEK2, ABLIM1, ARL14, DEFA5, CYTIP, PLEKHM1, ISG20, MT1H, CSF2RB, ROPN1B, CLCA1, RND3, PARP12, ITGB4, DEPP1, GBP1, FOXO1, IL1R2, XYLT1, DIPK1A, SLC17A3, SLC27A6, SI,
PLA2G7, RBM34, NFATC1, COL10A1, ARMCX2, H2BC5, PPP3CA, CD52, SPATA20, COMP, GATM, KLK5, CD79A, KRT17, GALNT1, LY96, KLF2, H2AC8, GALC, MBD2, ASS1, NARS1, PXDC1, PPP1R3C, DUOX2,
VAMP8, CXCL5, POSTN, FKBP11, PLA2G4A, RPS27L, MYOF, RNASE1, VPS4B, MFAP3L, CYP3A5, BTF3P11, ORC1, CD200, SLC26A3, FKBP4, ASNS, SMPDL3A, TFEC, MID1, PRSS3, CNTN1, SEL1L3, PLAU

Gene set: KANK1
KN motif and ankyrin repeat domains 1. The protein encoded by this gene belongs to the Kank family of proteins, which contain multiple ankyrin repeat domains. This family member functions in cytoskeleton formation by regulating actin polymerization. This gene is a candidate tumor suppressor for renal cell carcinoma. Mutations in this gene cause cerebral palsy spastic quadriplegic type 2, a central nervous system development disorder. A t(5;9) translocation results in fusion of the platelet-derived growth factor receptor beta gene (PDGFRB) on chromosome 5 with this gene in a myeloproliferative neoplasm featuring severe thrombocythemia. Alternative splicing of this gene results in multiple transcript variants. A related pseudogene has been identified on chromosome 20. [provided by RefSeq, Dec 2014] (NCBI Entrez Gene Database, 23189)
Link: https://ncbi.nlm.nih.gov/gene/23189
